Set: colitis DOID-0060180 mouse GSE34874 sample 800
Species: Mus musculus
Database: Enrichr library Disease Perturbations from GEO
Study: GSE34874
Set type: genes differentially expressed in disease samples or models against controls
Resource: http://www.ncbi.nlm.nih.gov/geo/

Up-regulated or higher (345):
AB124611, Abca1, Abcc9, Ace2, Acod1, Adam8, Adamts4, Adamts1, Adgrf1, AI607873, AI747448, Aldh1a3, Alkal2, Alox5ap, Amy2a4, Amy2a5, Ankrd22, Anxa1, Aoah, Apoa1, Apob, Apobec3, Apod, Arf2, Arhgdib,
Asprv1, BC021614, BC025446, BC100530, Bgn, Bmp5, Bmp8b, Bmper, Bst1, C1qa, C1qb, C1qc, C1rb, C1s1, C3, C3ar1, C4a, C5ar1, Ccdc122, Ccl2, Ccl3, Ccl5, Ccl7, Ccl8, Ccn1,
Ccr1, Cd14, Cd300ld, Cd33, Cd37, Cd52, Cd53, Cd68, Cd74, Cd93, Cdh5, Cebpd, Cemip, Cers3, Cfh, Cfp, Chi3l1, Chil3, Chrdl2, Ciart, Clca1, Clca2, Clec4a1, Clec4d, Clec4e,
Clec4n, Clec5a, Col3a1, Coro1a, Cp, Crispld2, Csf1r, Csf2rb, Csf2rb2, Csf3r, Ctrb1, Cxcl13, Cxcl2, Cxcl3, Cxcl5, Cxcl9, Cxcr2, Cybb, Cyyr1, Dbp, Dcn, Ddit4, Depp1, Dio2, Ecm1,
Ednrb, Lbp, Emcn, Emp3, Eng, Entpd1, F10, F13a1, Fcer1g, Fcgr2b, Fcgr3, Fcgr4, Fgf7, Fkbp5, Fmnl1, Fmnl2, Fn1, Fpr1, Frmd3, Fstl1, Fxyd5, Gimap6, Gm5150, Gml, Gpnmb,
Gpr84, Gpx3, Grem1, Gsap, H2-Aa, H2-Q6, Hba-a1, Hbb-b1, Hbb-bt, Hcar2, Hcls1, Hdc, Hif3a, Hoga1, Hp, Icam1, Ier3, Ifi205, Ifi211, Ifitm1, Ifitm3, Ifitm6, Igfbp4, Igfbp5, Igfbp7,
Igsf6, Iigp1b, Il10, Il11, Il1a, Il1b, IL1F9, Il1r2, Il1rl1, Il2rg, Il33, Il4ra, Il5ra, Il6, Inhba, Inmt, Irak3, Itgam, Itgb2, Itgb8, Kcnj8, Krt23, Krt90, Lamc2, Laptm5,
Lcn2, Lcp2, Lgmn, Lilrb4a, Lilrb4b, Lox, Lrg1, Ltf, Ly6a, Ly6c1, Ly6d, Ly6f, Ly6m, Ly86, Lyz2, Mcpt1, Mcpt2, Medag, Hgf, Mfsd2a, Mgp, Milr1, Mir223, Mmp10, Mmp12,
Mmp13, Mmp19, Mmp2, Mmp3, Mmp7, Mmp8, Mmp9, Mpeg1, Mrc1, Mrgpra2a, Ms4a10, Ms4a4a, Ms4a6b, Ms4a6c, Ms4a6d, Msn, Msr1, Myof, Myot, Myrfl, Ncf1, Nckap1l, Ngp, Nos2, Nr4a1,
Nrg1, Olr1, Or8b53, Osmr, Pappa, Pdgfra, Pdpn, Per1, Per3, Pfkfb3, Pgap1, Pi15, Pilra, Pira11, Pira2, Pirb, Pla2g2a, Pla2g7, Plat, Plau, Plek, Plvap, Pnliprp2, Ppbp, Prdm1,
Prg4, Prl2a1, Prss22, Psca, Ptafr, Ptges, Ptgs2, Ptk6, Ptprc, Rab32, Rac2, Rbm3, Rbp1, Reg3b, Reg3g, Retnlb, Retnlg, Rgs2, Rnf125, Rny1, Rrm2, S100a8, S100a9, S1pr1, Saa3,
Samsn1, Saxo1, Scnn1g, Sell, Selp, Selplg, Sla, Serpina3f, Serpina3m, Serpina3n, Serpine1, Serping1, Sesn1, Siglece, Sirpa, Slc11a1, Slc15a3, Slc16a3, Slc16a6, Slc19a1, Slc27a2, Slc6a19, Slc7a11, Slfn1, Slpi,
Snai1, Snora33, Snora61, Snord118, Snord3a, Socs3, Sod3, Xdh, Spi1, Spon1, Sprr2h, Srgn, Stc1, Steap4, Stfa1, Stfa2, Stfa3, Sting1, Tarm1, Tasl2, Tfrc, Tgfbi, Tgfbr3, Tgtp1, Thbs1,
Themis2, Timp1, Tlr13, Tmem119, Tnc, Tnf, Tnfrsf1b, Tnfrsf23, Lcp1, Trem1, Trem3, Tspan4, Tyrobp, Vcam1, Vcan, Vsig1, Vsir, Wfdc17, Wfdc18, Zbtb16

Down-regulated or lower (255):
2010106E10Rik, 2310079G19Rik, Grp, 9530002B09Rik, Aadac, Abcc2, Abcg5, Abcg8, Abhd3, Abo, Acss2, Actg2, Adipoq, Agbl2, Agr3, AI854703, Aldh3b2, Ano1, Anxa13, Aoc1, Aoc1l3, Aqp8, Arhgap20, Arl3, Atl1,
Atp12a, Atp2c2, Atp6v0e2, Azgp1, B3galt2, B3gnt7, Bmal1, Ca3, Cabcoco1, Calb2, Cap2, Capsl, Cpb2, Casp14, Ccl6, Cdc42ep3, Cdo1, Ceacam10, Cela1, Ces1f, Ces1g, Ces2b, Ces2g, Cfd, Chid1,
Chordc1, Chp2, Chpt1, Chrna3, Cimap1b, Clca1, Cldn8, Clic6, Clps, Cnn1, Cox7a1, Cpm, Cps1, Creg1, Ctse, Cpn1, Cyp2c67, Cyp2c68, Cyp2e1, Cyp2f2, Cyp2r1, Cyp4b1, Cyp4f16, Dab1, Ddc,
Defb37, Defb40, Des, Dio1, Dpp7, Eno3, Fah, Fgf1, Fndc5, Gal, Ggcx, Gm15401, Gnat3, Gpd1, Greb1l, Grin3a, Gsdmc2, Gsdmc3, Gsdmc4, Gstm2, Gstm3, Gstm6, Gstt1, Gvin-ps3, Gvin-ps5,
H1f3, H2ac6, H2bc3, H3c15, H3c4, Hao2, Hdac9, Hexb, Homer2, Hottip, Hoxb13, Hspa1b, Hsph1, Hunk, Ifit3, Igkc, Igkj1, Igkv4-55, Igkv4-59, Igkv4-68, Igkv4-70, Igkv6-15, Igkv9-120, Iglc3, Irf7,
Itih2, Itpr2, Iyd, Jchain, Kcnf1, Kctd21, Klb, Klk1, Klk1b4, Klk1b7-ps, Lbh, Ldlrad3, Lgals12, LOC433053, LOC435333, Lpl, Lrat, Ly6g6c, Lyrm7, Lyz3, Maob, Megf9, Mfap3l, Mgll, Mkx,
Mogat2, Mptx1, Ms4a5, Myo3a, Naaladl1, Nmu, Nnat, Nxpe2, Or2m13, Osbpl6, Otc, Pate14, Pate4, Pate9, Pbld1, Pbsn, Pcp4, Pcp4l1, Pdk4, Pdp2, Phf11d, Pla2g3, Plbd1, Plscr1l1, Ccn3,
Pm20d1, Rbp4, Prap1, Prxl2a, Rab3b, Rassf9, Rdh18-ps, Reg3a, Retn, Retnla, Retsat, Rgs13, Rida, Riiad1, Rit2, Rsad2, Rtn4ip1, S100g, Sack1c, Cd36, Scd1, Scin, Sectm1a, Semg1, Sh2d7,
Sis, Slc13a1, Slc15a1, Slc16a12, Slc25a23, Slc30a10, Slc34a2, Slc35g2, Slc37a2, Slc46a1, Slc6a4, Smpx, Spinkl, Sst, Sstr1, St3gal4, St6gal1, Strip2, Stxbp4, Sva, Sval1, Svs3a, Svs3b, Svs4, Svs5,
Svs6, Sycn, Syna, Synpo2, Tagln, Tbc1d19, Tcaf3, Me1, Tgm3, Tgm4, Timp4, Tm4sf4, Tmem35a, Tmem53, Tppp, Tppp3, Trim30d, Trim38, Trpm5, Trpm6, Trpv3, Trpv6, Tspan6, Ugt2b36, Ugt2b5,
Upk1a, Vkorc1, Wfdc2, Zfp229, Zfp759
